Gene list: CPC010 HEPG2 6H-BRD-K27169919-10.0
Species: Homo sapiens
Database: Enrichr library LINCS L1000 Chem Pert
Set type: genes differentially expressed after treatment with a drug or compound
Resource: https://clue.io/

Up-regulated or higher (96):
APEH, NQO2, KLHL21, PTK2B, HIGD1B, HEMK1, EHMT1, GSTM1, ERLIN1, GLP2R, ARL4C, HLTF, JPT2, ACAD8, ADH5, ZNF821, CCL25, CAPZA2, ZNF586, CENPC, CDH3, CBX3, NPRL2, PLXNA1, NOSIP,
GAS2, APOE, BSPRY, NALF2, KIF5C, FNBP1, AKR1C3, COL11A2, TAF4, CCR9, ZNF862, HEBP1, EDEM3, COL10A1, SLC5A6, DPYSL3, DICER1, ATP6V1C1, AASS, HHEX, CDC40, GRIN2D, ARPC2, RHOV, PDGFRA,
IGHM, REEP5, HNF4G, PHGDH, BBS9, LAP3, MELK, HSP90B1, DNASE1L1, RFPL2, COLGALT2, ADA, KHSRP, ATP5F1D, AHSA1, HAS1, CYLD, EPS15L1, ESR1, DKK3, COQ8A, HTR5A, HLF, HSPH1, NUDT7,
IFT122, GLI2, FBXL6, COL1A1, SH3BP5, AMZ2, ZNF83, RFX1, NREP, LOXL1, ANK1, PTN, ACTG1, HNRNPH2, HLA-DRA, HNF4A, AQP1, CASP1, SYNGR3, ALDH3A2, OR2J3

Down-regulated or lower (76):
- CCT8L2 (chaperonin containing TCP1 subunit 8 like 2)
- APPBP2 (amyloid beta precursor protein binding protein 2)
- EBP (EBP cholestenol delta-isomerase)
- CLEC16A (C-type lectin domain containing 16A)
- CTNND1 (catenin delta 1)
- EPB41L1 (erythrocyte membrane protein band 4.1 like 1)
- CALR (calreticulin)
- TM4SF1 (transmembrane 4 L six family member 1)
- ALDH3B1 (aldehyde dehydrogenase 3 family member B1)
- STAMBP (STAM binding protein)
- CDH2 (cadherin 2)
- NAV2 (neuron navigator 2)
- CHRNE (cholinergic receptor nicotinic epsilon subunit)
- RPN1 (ribophorin I)
- DEGS1 (delta 4-desaturase, sphingolipid 1)
- BTN3A1 (butyrophilin subfamily 3 member A1)
- DPT (dermatopontin)
- LINC01565 (long independently transcribed non-coding RNA 1565)
- CALML5 (calmodulin like 5)
- IPO9 (importin 9)
- CAPNS1 (calpain small subunit 1)
- LSR (lipolysis stimulated lipoprotein receptor)
- AGPAT1 (1-acylglycerol-3-phosphate O-acyltransferase 1)
- HNRNPC (heterogeneous nuclear ribonucleoprotein C)
- PSME2 (proteasome activator subunit 2)
- LOC100507009
- CNOT4 (CCR4-NOT transcription complex subunit 4)
- RRN3 (RNA polymerase I transcription factor RRN3)
- DLGAP1 (DLG associated protein 1)
- H2BC8 (H2B clustered histone 8)
- OCM2 (oncomodulin 2)
- COA1 (cytochrome c oxidase assembly factor 1)
- CPNE6 (copine 6)
- CDK6 (cyclin dependent kinase 6)
- CDC16 (cell division cycle 16)
- FUBP1 (far upstream element binding protein 1)
- LHCGR (luteinizing hormone/choriogonadotropin receptor)
- HTT (huntingtin)
- FBRS (fibrosin)
- MTCL1 (microtubule crosslinking factor 1)
- ADK (adenosine kinase)
- CTTN (cortactin)
- NPRL3 (NPR3 like, GATOR1 complex subunit)
- PLK1 (polo like kinase 1)
- GAPDH (glyceraldehyde-3-phosphate dehydrogenase)
- PPIA (peptidylprolyl isomerase A)
- CHML (CHM like Rab escort protein)
- DUSP3 (dual specificity phosphatase 3)
- DCAF8 (DDB1 and CUL4 associated factor 8)
- KRT31 (keratin 31)
- ERG28 (ergosterol biosynthesis 28 homolog)
- GRK3 (G protein-coupled receptor kinase 3)
- COPS8 (COP9 signalosome subunit 8)
- GPATCH3 (G-patch domain containing 3)
- COCH (cochlin)
- ALG6 (ALG6 alpha-1,3-glucosyltransferase)
- EYA2 (EYA transcriptional coactivator and phosphatase 2)
- MYL9 (myosin light chain 9)
- ARHGDIB (Rho GDP dissociation inhibitor beta)
- NRP1 (neuropilin 1)
- HESX1 (HESX homeobox 1)
- CD47 (CD47 molecule)
- DOCK9 (dedicator of cytokinesis 9)
- CCNC (cyclin C)
- AQP1 (aquaporin 1 (Colton blood group))
- BLOC1S1 (biogenesis of lysosomal organelles complex 1 subunit 1)
- OXCT1 (3-oxoacid CoA-transferase 1)
- TIMM17B (translocase of inner mitochondrial membrane 17B)
- CYSLTR2 (cysteinyl leukotriene receptor 2)
- ANK2 (ankyrin 2)
- GABBR2 (gamma-aminobutyric acid type B receptor subunit 2)
- DCTN1 (dynactin subunit 1)
- STAT5B (signal transducer and activator of transcription 5B)
- ADAM5 (ADAM metallopeptidase domain 5 (pseudogene))
- ETF1 (eukaryotic translation termination factor 1)
- PPFIBP2 (PPFIB scaffold protein 2)
